Gene set: PEA15
Species: Homo sapiens
Database: Harmonizome dataset CM4AI KOLF21J CRISPRi Gene Perturbation Atlas
Description: phosphoprotein enriched in astrocytes 15. This gene encodes a death effector domain-containing protein that functions as a negative regulator of apoptosis. The encoded protein is an endogenous substrate for protein kinase C. This protein is also overexpressed in type 2 diabetes mellitus, where it may contribute to insulin resistance in glucose uptake. Alternative splicing results in multiple transcript variants. [provided by RefSeq, Jul 2014] (NCBI Entrez Gene Database, 8682)
Set type: gene perturbation
Association: gene-gene perturbation associations by differential expression of gene A following perturbation of gene B
Measurement: gene expression by RNA-seq

Increased expression (295):
NTRK1, CABP4, DNASE1L2, CRB1, ATG9B, PCDHB9, OSGIN1, DDN, TBX15, MYBPC3, OR10A2, OSR2, CCDC68, FOXR1, RSPH6A, CELF6, SLC46A2, GJA9, TMPRSS11F, TMPRSS11E, TMPRSS11A, LAPTM5, ENPP6, LRRD1, SLC6A2,
SLC6A3, FAM167A, ZNF503, FBXL8, ADGRE1, PAX3, RPLP1, C6orf58, SPINK13, HEPHL1, HBZ, MUC20, OXT, B3GNT9, B3GNT3, VSX1, C2orf78, CHRNB3, LOC105378220, ABCA4, GPAT2, FOXJ1, ANKK1, TTLL2, GFAP,
NFAM1, WLS, SHCBP1L, FBLN5, RFPL3, RAPSN, PTGER4, METTL25, KHDC3L, KIAA2012, KCNE2, CPB2, SLC10A5, SLC22A16, CIMAP2, ST6GALNAC2, RAX2, TRAPPC3L, CYP21A2, ALX1, SIM1, DUSP8, KRT86, LMNTD1, TMPRSS3,
ADRB3, TMEM40, OR52E5, CES4A, NECTIN4, H2BC1, DUSP13B, C8orf90, LOC124902436, GSG1L2, ITPRID1, SPDYE9, DUSP29, FLACC1, JAML, GUCY1A1, H3C1, NIBAN3, VSIR, KHDC1L, KCND3, F5, BBS5, IRF4, C5orf52,
SPMAP2L, PCDHB10, PCDHB11, PCDHB12, PRB2, ACTL8, ATP13A4, ATP13A5, RS1, ELAVL4, ACTA1, IDO2, TMEM236, GATA3, SDR16C5, MYO18B, GPR85, LRRC73, GPR132, STARD6, IL1R1, BARX2, EXOC3L1, PRRT1, MC1R,
CYP3A4, SLC22A14, FGF9, LRCOL1, KAZALD1, GOLGA6B, SERINC4, AKNAD1, ALDH3B2, TRIM55, EMP1, ENTPD3, C2CD4D, C2CD4A, RRH, IL21R, FAM163A, NOX3, CCL27, TMEM132E, ABCG8, HBE1, MRLN, KCNA6, EDN3,
DYDC1, CEBPA, BTNL3, HSPA1L, GTF2A1L, SPATA9, SVOP, CDH22, NMBR, HLA-DMB, HPGDS, PCDH20, GBX2, LMX1B, WNT2, CXorf58, SMPD3, GOLGA8H, CTRB1, HSD11B1, NCR1, SERPINI2, PTPN20, SLCO2B1, CFAP61,
CRYBA1, GFY, COL9A2, PDCD1LG2, NACA, NR5A1, GPR62, SIDT1, APOB, ANGPTL3, PPP1R3G, MMP12, NPR2, GALNT9, R3HDML, OR51I2, DAND5, ERP27, PSORS1C1, CSF3R, GRAPL, PRSS55, CLEC7A, NELL1, RNASE9,
HEPN1, SMCO3, PADI4, SPDEF, NRSN1, PIK3C2G, GPR50, NLRP1, HJV, MT1G, PCDHB15, PTMA, STX19, STS, EFEMP1, LAMTOR4, OR2H2, KATNIP, ZNF730, CALCOCO2, RASGRP4, LSMEM2, INSYN2B, DPP10, MT2A,
LRP1B, RPL6, BTK, LINC02560, ATOSB, GSG1L, TMC6, INHBE, EEF1D, GPKOW, NIN, NOS2, NAP1L5, CD248, ZAR1L, FGF22, NDUFA1, ENTPD4, MSL1, NEU3, TRIP11, MT1H, TP53BP2, CLASP2, MAT2A,
CARNMT1, PDIK1L, RPL37A, HERC5, KCNK12, SLC25A6, RPS2, GABRQ, TCIRG1, N4BP3, EEF1E1, MT1X, PREP, CA11, TBK1, ASAP2, CCDC60, MAP4K5, GZF1, ANKRD36B, NSA2, COX5A, UBE2B, C17orf58, MAGED2,
ULK1, STK36, C4orf33, FAF1, TRMO, WDR31, FANCI, CXCR2, NGFR, MYO3B, TRAK1, STRADA, GTPBP4, GPHA2, KLC1, FOXRED2, TALDO1, TEKT3, GPS1, PPP1R12C

Decreased expression (116):
MAT1A, C22orf15, HTR1A, RAB19, SUSD2, B9D2, SPAG1, RADX, GADL1, NBPF8, SHE, ZBTB47, NPIPB15, OXCT2, SLC6A1, IL12A, GABRB1, FGF18, CACNA2D4, AZU1, CLCF1, PRSS22, MYCT1, RHOV, SNAP25,
ICAM5, MPL, TNMD, HSD17B13, OVOL1, ADORA1, NOTCH4, ELFN2, CFAP126, FAM209B, SPAG4, MYH3, ZNF750, LYG2, CITED1, CALHM2, RIPOR1, AQP3, MAP1A, PRTN3, C11orf91, LINC02798, CCDC170, PAGR1, ATAD3A,
ABAT, LSM11, ALDH5A1, SETD3, ADAMTS2, SBK1, TMEM178A, TMEM63C, SRRM1, LRRC45, HSD17B6, ETNK2, LRBA, OSTM1, DHODH, LY6G5B, SCN5A, PLAC8, IGFBP2, MSH4, SLC25A51, ARLN, RNF138, CD164L2, NACAD,
CCR10, SHC1, PLAGL1, SPATA20, PDE2A, TM6SF1, ERICH5, ASB6, GNMT, CRIPTO3, SNTB1, CYB561, DUS3L, SLC25A39, C8orf82, HSPBAP1, SFXN2, CIMAP3, PIERCE2, RHOB, MUC19, ADCY2, TRMT10C, SLC35A5, C19orf47,
HCN1, NHEJ1, TSN, SUV39H1, COMMD9, LMF1, CD109, ELP6, PACSIN1, SATL1, MIS18BP1, ZBTB43, FKBP1B, CPAMD8, ZNF554, CLK4
